Gene set: LJP007 MCF7 24H-CGP-60474-10
Species: Homo sapiens
Database: Enrichr library LINCS L1000 Chem Pert
Set type: genes differentially expressed after treatment with a drug or compound
Resource: https://clue.io/

Up-regulated or higher (117):
ADD3 ADH1B AGPAT1 ALDH1A3 ALDH5A1 ALDOA ANXA1 ANXA11 ASPN ASRGL1 CALD1 CCN1 CCN2 CDS1 CFI CILP CLDN1 COL5A2 COTL1 CPM CRISP3 CTSC CTSO CXADR CXCL9
DBN1 DDAH1 DNPH1 DUSP1 EPCAM EPHX1 FAM149A FAP FHL1 FOLH1 FOLR1 FOSB FST FTH1 G0S2 GALNT12 GBP1 GNB5 GPM6A GPNMB GPX1 GSTP1 HCAR3 HEG1 HLA-DQA1
HOMER2 IDO1 IFITM1 IFITM2 IFITM3 IGFBP7 ITGB5 LAMC1 LOX LYN MAGEA3 MAGEA6 MAOA MDK MEIS1 MEIS2 METRN MT1E MXRA5 NELL2 NIBAN1 NMU NR4A2 NRGN NUCB1
OPHN1 PDK4 PECR PFKM PGGHG PIH1D1 PLA2G2A PLS3 POLR2E PRKAR2B PSPH PTGS1 R3HDM4 RAB2A REG1A RGS4 RPS4Y1 RSAD2 RUBCNL SAT1 SCARB2 SCD5 SCG2 SEL1L3 SERPING1
SFRP1 SLC6A8 SORBS2 STC1 TCF4 TFPI2 TGFA TGFBI TM7SF2 TMEM158 TMSB15A TPMT TSPAN4 TTC3 WNT4 WSB1 ZMYM2

Down-regulated or lower (103):
ARMCX6, BAG3, BAMBI, BTG1, BZW2, CACYBP, CALML3, CANT1, CCNA2, CD164, CD58, CDC123, CDC20, CDC42EP4, CDK1, CDKN1B, CEACAM6, CHORDC1, CRK, CSTF1, CXCL14, DCPH1, DHRS2, DLK1, DNAJA1,
DNAJB1, EIF5, FABP7, FCGBP, FOXJ3, GATA3, GLOD4, GLS, GPM6B, GPSM2, H2AX, H2BC8, HEATR1, HLA-DPA1, HPGD, HSPA1A, HSPA2, HSPA8, IDI1, IER3, IER5, IGFBP4, JCHAIN, JMJD6, KPNA2,
KRT14, KRT15, KRT6B, MARCKS, MGP, MREG, MYC, NFKBIA, NOL11, NOP56, NUP62, PCLAF, PCNA, PFKP, PHF20, PLPP3, PNP, POLE2, POLG2, POP4, RAE1, RAN, RHOB, S100A2, S100A7,
S100A9, SCRG1, SEMA4C, SERPINB5, SFN, SMAD7, SRGN, SUV39H1, TBL1XR1, TBP, TFAP2C, TFB2M, TIMM9, TM4SF1, TNC, TPBG, TSKU, TSPYL5, TXLNA, TXNDC9, UBE2C, USP7, VGLL4, XBP1, YWHAE,
ZFP36L1, ZIC1, ZW10
